Organism: Homo sapiens
Source: Enrichr library LINCS L1000 Chem Pert
Set type: genes differentially expressed after treatment with a drug or compound
Resource: https://clue.io/

Up-regulated or higher (64):
ATN1, ATP1B1, BRD3OS, CEP76, CPA2, CPD, CTNNAL1, CXCL2, CYP1A2, CYP2E1, DNMT1, DPF2, FOXM1, FTSJ1, HACL2, HMGA2, HUNK, HUS1, IFNAR1, IGHMBP2, ITCH, ITGA2B, ITGA4, ITGB1BP1, ITPR1,
KCND3, KCNS1, KRT4, LAMP2, LHCGR, LMO4, MAPK14, MARS1, NOX4, NPEPL1, NR0B2, OGT, OSBPL7, PATJ, PGAM1, PID1, PODNL1, PPIC, PRPF18, RBKS, REEP4, RELB, RHOV, RPS6KB1, RREB1,
SFRP1, SIGLEC8, SNX11, SPICE1, SULT1E1, SYNRG, TAF6, TAFAZZIN, TDRD3, TFB2M, TJAP1, UBR7, YME1L1, ZNF407

Down-regulated or lower (47):
DOK4 EHMT1 CFLAR ATG3 DHRS2 ARHGAP25 HLTF ATF4 ABHD2 PLXND1 CRHR2 HLF CACNB1 LYRM1 CYP2A7 DHRS12 HEBP1 BABAM2 CEACAM5 ACADL BNC2 HADHB ABHD5 CDH2 BLNK
ATP4A C6orf62 ATXN7L1 PPP1R17 EPHB1 BLOC1S1 ARL3 TMEM259 MYDGF FAM50A CCDC33 ESS2 BBS4 DYNC2LI1 BTC RNPS1 AP1M2 ASAP3 PVRIG HESX1 CENPM CEP83

Gene list: CPC003 HA1E 24H-pentylenetetrazole-10.0
